BRD-K96077293
Homo sapiens, Harmonizome dataset LINCS L1000 CMAP Chemical Perturbation Consensus Signatures

Set type: small molecule perturbation
Association: gene-small molecule associations by differential expression of gene following small molecule perturbation
Measurement: gene expression by L1000 assay

Increased expression (17):
- ZNF135 (zinc finger protein 135)
- ZNF586 (zinc finger protein 586)
- KANSL1L (KAT8 regulatory NSL complex subunit 1 like)
- CRCT1 (cysteine rich C-terminal 1)
- LRCH1 (leucine rich repeats and calponin homology domain containing 1)
- AKAP3 (A-kinase anchoring protein 3)
- NHLH2 (nescient helix-loop-helix 2)
- PLAAT3 (phospholipase A and acyltransferase 3)
- CAMTA1 (calmodulin binding transcription activator 1)
- LAS1L (LAS1 like ribosome biogenesis factor)
- TTC17 (tetratricopeptide repeat domain 17)
- SLC1A6 (solute carrier family 1 member 6)
- ZNF665 (zinc finger protein 665)
- PCDHGA10 (protocadherin gamma subfamily A, 10)
- SLC6A16 (solute carrier family 6 member 16)
- SNX11 (sorting nexin 11)
- ZNF667 (zinc finger protein 667)

Decreased expression (21):
TXNDC9, BRINP2, R3HDM1, TPH1, NPAS3, PLPP1, CASQ1, MOGAT2, FCER1A, MS4A12, CLIC5, GDF11, IL27RA, CD177, ANOS1, MPL, INSL5, ANKRD1, SLC19A4P, STARD7, CPSF6
